Abnormalities Relevant Schizophrenia Mk801-Exposed GSE111708 1
Mus musculus, Enrichr library RNAseq Automatic GEO Signatures Mouse

Study: GSE111708
Set type: genes differentially expressed between conditions of a GEO RNA-seq study

Up-regulated or higher (250):
1500011B03Rik, 6430571L13Rik, A4galt, Aass, Acadm, Adcyap1, Adgra2, Adgre5, Ajap1, Alx4, Amz1, Ankrd6, Ankrd63, Ano6, Anxa2, Atf3, Atf4, Atp6v1c2, Baz2a, BC017643, Bend7, Bex1, Bid, Bmp7, C2cd4c,
Ccng2, Ccsap, Cd93, Cdk2ap2, Cdo1, Cebpa, Chrm4, Cibar2, Clec3b, Clic4, Cln5, Cnn1, Col18a1, Copz1, Crabp2, Crcp, Creld2, Crhr1, Crip1, Crispld2, Ctbp2, Ctsh, Cyb561d1, Cygb, Cyp1b1,
Dbndd1, Dcakd, Ddo, Ddr1, Derl1, Dnaaf10, Dnajc28, Dph2, Dpysl3, Efna3, Ehd2, Eln, Eng, Erhrt-ps, Erlin1, Eva1c, Fabp7, Fam124a, Fam167a, Fam174b, Fgfr2, Fgl2, Filip1l, Foxd3, Fzd5,
Gbp6, Gem, Gjb2, Gm3055, Gm4724, Gpc6, Gpr153, Gpr6, Gpx8, Grm2, Gtf2h1, H1f2, H2ac25, Hcn4, Herpud1, Hey2, Heyl, Hmgb3, Hmgcs2, Hmox1, Homer3, Hrh1, Hspa1a, Hspa1b, Hspb1,
Htr5a, Id1, Ifit3, Ikzf4, Il4ra, Inhbb, Kcnf1, Kcnj13, Kctd15, Kctd7, Klf15, Klhl30, L2hgdh, Lcat, Lepr, LHFP, Lhfpl2, Lmntd1, Lrtm2, Lyn, Mall, Manf, Map3k19, Ebf3, Marchf4,
Marcksl1, Mcm7, Med20, Mex3a, Mgst1, Mideas, Mrpl9, Mrps6, Msl3l2, Msn, Mtif3, Mvd, Myh11, Myh7, Nat8f6, Nck1, Neb, Nes, Neurog2, Nol4l, Nos3, Ntf5, Oprl1, Ormdl3, Otub2,
Pcdha9, Pcdhgb7, Pde4b, Pdia6, Pdk4, Pdpn, Pdrg1, Pdzph1, Phactr2, Phldb2, Piezo1, Pim2, Plac9, Plat, Plp2, Plppr3, Pnma1, Pnma8a, Pnrc2, Ppp1r36, Ppp1r3b, Ppp4r4, Procr, Pros1, Ptcd1,
Ptger3, Ptma, Ptprr, Pxylp1, Rab40c, Rbpms, Rcn1, Rcor2, Rhoj, Rilpl1, Rpl10a-ps1, Rpl7l1, Rtn4rl1, S100a11, S1pr2, Scn7a, Sdc1, Selenos, Serpine1, Serpinh1, Sertm1, Sesn1, Siral2, Slc2a3, Slc30a10,
Slc38a4, Smoc2, Smpdl3b, Snw1, Spata13, Spring1, Srarp, Ssr3, St8sia2, Stbd1, Styx, Susd5, Syt17, Tagln, Tbx15, Tcp11l2, Tdrp, Tekt1, Tes, Tgfb3, Thbs1, Them4, Timm29, Tinagl1, Tlr1,
Tm4sf1, Tmem101, Tnfaip8l1, Tnnt2, Tpm4, Trp53i11, Trp73, Trpv4, Tspan4, Tubb6, Ubb-ps, Umps, Vim, Vps26c, Vstm4, Wnk4, Wnt6, Yeats4, Zcchc14, Zfp143, Zfp811, Zfp941, Zfyve1, Zhx2, Zic4

Down-regulated or lower (249):
Fgf6, Zfp781a, Grik4, Syt12, Tpbg, Trib1, Zfp536, Tet3, Podn, Vmn2r84, Ttc39b, Gm17916, Zfp813-ps, Drd5, Mical2, Cplx2, Ttyh2, Nrg1, Col6a1, Ccl27a, Dip2b, Galnt14, Il17ra, Necab3, Ccdc87,
Gm20878, Tusc1, Neto1, Cenpe, D930048N14Rik, Spag6, Cntnap5a, Tmem170, Clgn, Gm18186, Ext1, Efcab5, Jmjd7, Evi2a, Mbp, Jdp2, Zmynd8, Vmn2r85, Garnl3, AC149090.1, Stac3, Rxfp1, Gen1, Trbc2, Rfesd,
Kcnv1, Hapln2, Galnt15, Zbtb16, Vangl2, Kazald1, Arhgef3, Znhit6, Tmem132b, Lsm11, Ccdc141, Col22a1, Trib2, Rccd1, Tsacc, Chrna5, Sulf1, Igf2bp3, Fmn1, Rad51ap2, Mix23, Ptpru, Fbxo32, Ighm, Frey1,
Cldn11, Pisd-ps1, Unc5b, Nefm, Ovol2, Etv5, Spata31f1a, Qdpr, Foxp2, Slc17a5, Lsp1, Spry2, Cep290, Gjc3, Adam23, Sdk2, Stambpl1, Cdh9, Hcrtr2, GM10038, Gm9920, Adra1b, Trmu, Rrs1, Sdk1,
Prkcb, Cacna2d2, Klrg2, Sla, Epb41, Trp53rkb, Gadd45a, Cadps2, Plekha7, Nrn1l, Arc, Pitpnc1, Egr1, 2410024N13Rik, Pask, Fcor, H2-Q7, Galt, Mast4, Ephb3, Zfpm2, Dolk, Zfp566, Trf, Frmd5,
Lratd1, Pinx1, Bcas1, Cd200r3, Tbc1d2, Helq, Gm2420, Man2a1, Osbpl3, Rprm, Cenpw, Mobp, Exph5, Cwh43, Limk1, Gm34583, Josd2, Slco2a1, Frmd6, Exd1, B4galnt3, Best1, Ugt3a1, Npas4, Arid3b,
Pvalb, Prickle1, Thsd7b, Galnt9, Ccl27al, Asah2, Zbtb8b, Hs3st2, Nr4a1, Stxbp2, Tle4, Il11ra1, Gm5464, Nkx6-2, Rasal2, Inf2, Syt2, Adrb1, Adss1, Cd8a, Acp7, Hs3st4, Ufsp1, Pla2g4b, Cdh24,
Vegfa, Ky, Pisd-ps2, Srpk3, Trabd2b, Top1mt, Krt80, Acer2, Vars1, Sgk2, Tmem278, Cd300lg, Egr2, Otx1, Hivep1, Oprk1, 4930519G04Rik, Ankef1, Focad, Csnk2a1-ps3, Tbr1, Slc24a2, Klk14, Jph1, Kctd8,
GM21750, AI593442, Xdh, Drd1, Pex5l, Tfap2d, Prss23, Plcl2, Cass4, Gjc2, Myrf, Pcolce2, Tmsb15b1, Lypd6b, Nrp1, Septin4, Tarbp2, Gm44821, Rnf17, Gm27029, Plk3, Hivep2, Apln, Adck2, Trhr2,
Esrrg, Ctf2, Me3, Pagr1a, Ca3, Gm9531, Iqcc, Mag, Lst1, Ptgs2, Ppan, Tmem178, Phf21b, Rgs11, Prss35, Gpr37, Gadl1, Rad50, Phlda1, Ints7, Ipcef1, Egr4, Dusp6, Kif13b
